Set: ST-056792
Species: Homo sapiens
Database: Enrichr library LINCS L1000 Chem Pert Consensus Sigs
Set type: genes differentially expressed after treatment with a drug or compound
Resource: https://maayanlab.cloud/sigcom-lincs/#/Download

Up-regulated or higher (242):
ABHD3, ABHD4, ACP5, ADGRA3, ADM, AHSA1, AIM2, AKR1B10, AKR1C1, AKR1C2, AKR1C3, ANKRD10, ANKRD12, ANPEP, APOBEC3A, APOBEC3B, AQP8, ARAP2, ARID4B, ASNS, ATF3, ATF4, ATP2B1, ATP6V1G1, BAG3,
BLVRB, BMP6, BRD4, BSG, BTG2, CA2, CA4, CACYBP, CADM1, CALML3, CBX6, CCL18, CD163, CD177, CD52, CDC34, CDKN1A, CEBPB, CEBPG, CEMIP, CHAC1, CHI3L1, CHORDC1, CKS2, CLTC,
COL2A1, COL5A3, COL6A2, CPVL, CRISPLD2, CSF2RB, CST3, CTSA, CTSZ, CXCL13, CXCL14, CXCL8, CYB5R1, CYP1B1, DDIT3, DDIT4, DLX2, DLX5, DNAJB1, DNAJB9, DSG3, ECM1, EGR1, EIF5, EMC3,
EPHX1, FGFR3, FOS, FOSL1, FOXD1, FOXO3, FTH1, FZD5, G6PD, GADD45A, GCLM, GDF15, GHITM, GPC3, GPNMB, HBP1, HERPUD1, HMOX1, HSPA1A, HSPA5, HSPA6, HSPA8, HSPB8, HSPD1, HSPE1,
HSPH1, HTATIP2, IER5, IFI30, IFRD1, IGHMBP2, IL1R2, IL32, IL7R, IMPA2, INSIG1, JUNB, JUND, KCMF1, KCTD5, KDM3A, KDM7A, KEAP1, KIAA0513, KLF4, KLHL21, KRT16, LAMP3, LEF1, LGALS2,
LHFPL2, LYZ, MAFB, MAFG, MAP1LC3B, MAP7, MAPK6, MCOLN1, MDFIC, ME1, MERTK, MFAP2, MPP1, MSX1, MT1M, MTCL1, MTHFD2, NBPF10, NEU1, NOTCH1, NPC2, NPL, NQO1, NRCAM, NUPR1,
OAZ1, ODC1, OLFML2B, OSER1, P4HA2, PDPK1, PGGHG, PI3, PIP5K1B, PIR, PKP1, PLBD1, PLD3, PLOD2, POU2AF1, PPP1R15A, PRDX6, PSAP, PSAT1, PSEN1, PTP4A1, QPCT, R3HDM4, RAD23B, RBP4,
RHOD, RIT1, RMND5A, RND3, RRBP1, S100A12, S100A9, S100P, SATB2, SCD, SDC4, SECTM1, SEL1L3, SERPINA1, SERPINH1, SFN, SFTPA2, SFTPB, SFTPC, SFTPD, SLC1A4, SLC20A1, SLC36A1, SLC38A1, SLC3A2,
SLC47A1, SLC6A8, SLC7A1, SLC7A11, SLC7A7, SLC7A8, SLCO4A1, SLIT2, SOWAHC, SPR, SPRR2B, SQSTM1, STAM, STC2, STX3, TALDO1, TDP2, TENM3, TGIF1, TLR4, TP53BP2, TPBG, TPD52L2, TPP1, TPSAB1,
TPSB2, TRIB3, TSPYL2, TUFT1, TUT7, TXN, TXNRD1, TYMP, UBB, UGDH, UPP1, WIF1, WNT5A, XBP1, ZCCHC2, ZFP36, ZIC1

Down-regulated or lower (248):
SEMA3A, CSTA, GPRC5B, TCEAL2, SORL1, APEX1, MAGED1, TMPRSS3, TFF1, DEGS1, SMARCA1, DPEP1, KRT7, LRRC37A3, ALOX5, MMD, TSPAN12, CCDC85B, UPK1B, F2RL1, NID2, PRKCA, SLC35A5, IFITM3, CD81,
IGFBP2, CLEC11A, EHF, RPS6KA1, PLAAT4, AGTR1, ZBTB20, ITM2A, LBH, B4GAT1, PLN, HS3ST1, CHGB, MARCKSL1, SPON1, MLPH, FABP4, GINS1, ZBED2, PCYOX1L, ACTA2, HLTF, FERMT2, ARHGAP29, HHEX,
MXRA5, F2R, BIRC5, MYRF, AGR2, ARMCX1, PIP, FCGBP, CYP3A5, IGF1, C3, RTP4, GBP1, IFI44L, CRYBG1, SLC25A4, TSPAN8, DUOX2, OAS3, TNFSF10, IL33, PDE4B, TOP2A, G0S2, CDK1,
LAMB1, PEG3, DPYSL3, NSG1, PLAT, AKAP12, NBN, SCNN1A, PSMB9, NUP85, ANXA10, VIM, KMO, MATN2, STC1, PODXL, PJA2, NRP1, VLDLR, RPS4Y1, SLPI, COL10A1, ALOX5AP, VTCN1, SLC38A10,
GPD1L, LSM2, LIPG, TARBP1, KRT19, ACSL5, TMX4, DNAJC12, WFDC2, SCEL, NFIB, MXRA7, ADH1B, MEIS1, UBR7, RBP1, JAG1, NRN1, CROT, TMEM255A, RBPMS, FEN1, IMPDH2, ARL3, CYP4B1,
CFH, MGP, RAI2, RARRES1, TUBA1A, TCF21, TRIM14, SERPINB5, CD200, JPT1, IFI16, MRPL58, NME7, GUCY1A1, ACP6, GPX3, CAV1, MYCBP, SLC2A5, USP18, RNF128, LGALS3BP, AREG, CFD, ITGA4,
HOPX, PEG10, ZFPM2, PTCH1, BCHE, IRS1, PLEK2, AMIGO2, BPHL, APMAP, DMAC2L, THYN1, MDK, MGST2, PAN2, PSCA, FTO, CDC20, PTTG1, APOD, MPDZ, C7, GPM6A, IL1RAP, NEDD9,
TM4SF4, LAMC2, IFIT1, TESC, IFI44, KCNN2, GREM1, TUBB, METRN, CALD1, SERPINB9, TCN1, ARHGDIB, PCNA, ZNF652, ALCAM, ACTG2, PUF60, PDLIM3, CILP, LPXN, RGS5, CAV2, ISG15, CTSC,
COG2, MAB21L2, TOX3, BHLHE41, LIG1, SOX11, SPARC, TMEM45A, AOX1, CFI, CDH1, REG3A, CDC45, CP, ZNF22, CDH6, LY75, HPGD, ZBED8, SLC12A2, TCIM, CRIP2, NPIPB3, MMP7, POLG2,
MYH11, ANXA6, HSD11B1, PLK1, ENPEP, MSH6, ALDOB, MCAM, MUC16, ADD3, TRIM22, GOLGA8H, WT1, ADGRG6, MX1, CPS1, CXCL10, TFPI2, OLFM4, SERPINE2, MMP12, HMMR, ADGRF5
